Organism: Homo sapiens
Source: CM4AI KOLF21J CRISPRi Gene Perturbation Atlas, Harmonizome

Up-regulated genes (297):
TMEM50B BARHL1 ZNF436 SERTM1 MALT1 MYF6 RSRC2 PROB1 POMT2 VPS26B CRTAM TNFSF15 PRL PROKR1 MORC1 CCDC43 UNC93A RIN1 FAM187B OXT FJX1 CPHXL IZUMO1 TESC KIAA1755
LCN10 ESPNL ZNF181 SPHK1 IL21R SPATA20 ZBED1 BZW2 BCL2L1 NR1D1 ZNF547 CBLN3 ISLR2 GALR2 GARS1 NR1I3 GAB4 PRR18 TBC1D3L PRSS38 NMUR2 OTP TGM7 TNFSF18 GSTT4
KIAA1586 GNAT3 OPCML ZNF230 KMT2B CFAP276 ARGFX OR8D4 DSC3 FNDC7 ZNF467 MSANTD2 IFNK FPR2 ULBP1 ZCCHC24 TTC9B GPT2 MYL2 SRPX2 SPMIP4 AHSG STKLD1 NLRC5 RGCC
PRKCB DKK4 WASHC1 SMIM22 MEI4 MCU LY96 TNFRSF19 GFI1B OXER1 TGM2 ARHGAP30 CDC14B CACNA1S AQP5 BMP8A CDCA5 C10orf105 CEACAM21 GPAT2 KLRF1 GRID2 TCN2 FKBP1C RETN
IZUMO3 AXDND1 P2RX1 TMPRSS11F ROPN1B CEP104 SLC27A4 C9orf40 FAM81A TSSK6 HAVCR1 ACSL5 HAT1 NUP58 DSG3 PRDM16 TOB1 ALDH8A1 TMPPE PTPRH MXRA5 VPS16 LYNX1 GBP3 OCLN
CLIP4 CER1 FAM181B OR10K1 AZIN2 TMEM179 FNDC3B ZNF417 UTS2R SLC36A3 CALR3 SYNDIG1 VN1R1 FAM229A CADPS2 MEIKIN NANOS2 MBLAC1 SLC22A13 PGBDF RNF39 ALAS2 CISH LRTM2 CLEC4E
PIP4K2B TBPL2 PAPOLB TTC22 TACSTD2 SPMIP7 ATP2B4 IL19 CENPT ZBTB33 PTK6 CASQ2 RGS8 DEPDC5 ATF7 PRRT1B ARMCX5-GPRASP2 SSH3 XRCC1 SDHAF3 RNF113B SNX30 MYO16 ELOVL5 AGT
HAPLN2 NECTIN4 SLC22A10 MCHR1 RYR1 TMEM150B ASAH2 SLC37A2 KCNJ15 RGS21 OR11A1 KLK11 CHRNA5 ITPKA GPC3 LY6K MAP3K1 NETO2 ETNPPL CAMK2B WDR64 ZEB2 C19orf67 POTEJ NTRK2
PECAM1 TEX52 KLHL1 CPNE4 PCDHGB6 RFTN2 PEAR1 AKR7L ADAM18 LGALS4 SAMD15 RGS11 C1orf87 CLCN1 TTC39C C2CD4D TMEM101 BMP8B OR52N2 EFNA5 ADGRB3 PLCXD3 COL11A1 PSCA MAN2C1
CXCL14 FAM120A EXTL1 CCR3 GPC6 GALNT10 CCIN OR13G1 KCNK12 DCP2 VSX2 RPRD2 ADPRM CT55 PTPN22 NICOL1 LOC102723971 LYL1 TMPRSS7 TMEM121 PHKB IQCB1 GOLGA6B GPR55 SIX6
MDFIC2 RAMP1 CEACAM20 MPIG6B ADK H4C14 RSPO3 DYTN S100A5 CRISP3 MLIP POU2AF1 CASP6 RBM34 ITGB7 CACNA2D4 ARHGAP17 TEKTL1 DCAF4L1 NSD3 PLVAP RASA4 MAPK8IP2 APC FAM133A
MRPL53 PTPN23 PCDHB12 GADL1 SDS VSTM2L FOXC1 MUSK XRN1 COLEC10 GCOM1 ANKRD36B APBB1IP LRRC74B LPO HMX3 AMIGO1 R3HDML ALX4 GPR149 BDKRB2 GPR119

Silenced gene: TNFRSF12A
